Perturbed factor: SMAD4 (DataSet_01_250)
Organism: Homo sapiens
Source: KnockTF
Method: differential expression after knockdown or knockout of a transcription factor or cofactor; direction is not given

Most changed genes, in the source's order (500):
HTRA1, CDKN1A, DEFB1, GPX2, CDH10, TIMP1, DKK3, FGB, BAX, SMAD4, CDKN1C, C1QTNF6, RASL11B, CIRBP, PDGFRL, MPP1, GJA1, LTB, GLUD1, HKDC1, ITGAX, SEC11A, IGFBP3, EXTL3, JAML,
HOXA10, COL2A1, BCKDHB, TSPAN8, ACSL4, JMJD1C, TBC1D9, CAVIN2, ENC1, COL5A2, COL9A3, NEDD9, TGFBR1, SEC24D, H2AC6, ST6GALNAC2, FAM111A, NOL4L, CIBAR1, TBPL1, H1-2, GPR39, KHDRBS3, MKRN3, HIRIP3,
SERPIND1, PSPH, DTX4, PER1, OSGIN1, FST, OTUD4, TASP1, S100A14, PDGFRA, TFF3, AMOT, KLHL24, CTDSPL, COL27A1, ITIH2, P3H2, KLHDC8B, AKIP1, IL1RAP, NTS, KRT80, NTRK3, SERGEF, SEPTIN6,
PBX3, SLC33A2, CACHD1, FAM89A, H2BC14, CTSC, LUM, FXYD2, AMOTL2, CYB5A, NKRF, LAMP2, HECA, AARS1, ERGIC1, ZMIZ1, ZNF516, ENO3, HEXIM2, C1QTNF4, TIMM10B, WARS1, RALGDS, DLK1, CCDC102A,
DPP4, BCAT1, RFK, SDHD, SC5D, TAF12, AFF3, PDE8A, TNNC1, GTF2A2, MLXIP, CYB5R2, SUSD6, RNF38, NLRP1, RNF19A, CCND1, PCSK5, PPP1R3B, HDGFL3, USP18, RPL39, OCRL, LPIN1, FZD2,
ACOX3, SCN9A, SNX10, MRPL17, ABCB6, CREB3L2, SLC25A5, TTC3, HSD11B2, ALDH1A1, SH3GLB1, PAH, GPR143, HDAC8, PEX26, SEMA4B, DYNC2LI1, SARS1, MAP3K10, RNF144A, SERPING1, PRSS23, UBE2A, UBQLN1, ITPK1,
TSPAN12, MAGI3, RGS5, FLRT2, DOCK4, UGT2B4, MAN1A1, LDHA, LGALS8, TP53INP2, B3GNT5, EMG1, TWF1, IFI30, F7, RNF141, SYF2, ZMYND19, ADGRL1, LSP1, PCBP4, RNF24, FGL1, RPAP3, POLR3GL,
ELK1, TMEM98, SNX7, DUSP26, ADNP2, PLXDC2, TSPAN14, PITPNC1, PJA1, PAM, XTBD1, SH3D19, RAD21, SERPINA6, UGT2A3, TAF9B, FOXO1, PTGDS, H2AC17, ACADM, CCDC51, GOLM2, COTL1, RING1, MIDN,
PCSK6, SENP5, CNN2, AFAP1, TMEM160, TRAF3, AASDH, NR0B2, MSN, MGMT, SOCS6, PRDX4, CSF1, TNC, INSIG2, FABP1, CP, KLF3, CABLES2, FBXL3, UCHL1, MYO10, SLC11A2, AMDHD1, TRIM4,
ACAT1, STARD10, SLC25A10, CHDH, HLCS, TGFBI, ASAH1, SOD1, MIMS2, UACA, TMOD1, CTSL, TEAD1, FAM120A, SLC15A1, RNF130, GSTT2, ASGR2, GNG5, SLX9, PTPN12, RPL7L1, TCEA2, ANXA3, GLB1,
KIFC3, AIG1, ST7, TRIB1, SCARA3, DAD1, ZNF286A, CALR, COMMD10, KIAA0930, ELF4, MRPS28, CPVL, SLC43A1, SEC16A, PINK1, CORT, GLIPR1, DNAJA1, TM7SF3, KIF18A, MRPL23, GADD45B, ERP27, DECR2,
SNX27, MLLT1, FAM50A, CEP43, ADRA2C, HLA-DQB1, C21orf91, GRIA3, BCL11A, KIRREL3, RGS19, SLC9A6, PRR5, ALDH8A1, TMEM41A, GATAD1, PRADC1, PROSER1, EID1, HPX, AARSD1, CAVIN1, ZFYVE16, ZDHHC13, SH3BGR,
DEPDC1, OLFML2A, PHF20L1, TNFRSF12A, GBE1, CTDSP2, CHAC2, YBEY, FLJ22536, ALDH16A1, RBP1, TRAFD1, ZNF395, GLRX, TGM2, SLC37A3, ANKRD13A, MTARC1, IL17RB, FOXN3, CDON, PRUNE1, DNAJC10, SLC30A10, TXNDC5,
NR1H4, THRAP3, CEP250, HHEX, RGS3, DENND11, CFB, RCN2, FOXO3, TNIP1, CLN6, VEZF1, CNOT11, PEX7, FAM20B, ALDH3B1, AAMP, HMGCL, VRK1, TMED2, LOC440944, CCNQ, EPO, USP4, ZBTB34,
CD164, UROD, INTS15, TSEN34, GAMT, ARHGAP17, IFNGR1, NCOR2, APOA1, CCDC50, PCOLCE2, ALDH7A1, FAM89B, EFNA1, TUSC2, BPTF, ZNF669, LRRC75B, TIPARP, GNA13, BAG3, TMEM14A, GMIP, ERP29, SPPL2A,
USP14, ACADVL, SLC39A10, SLC7A2, ING2, C4BPA, SPCS3, BAMBI, CHML, DOCK7, FURIN, GLA, DCK, SMYD2, HOXB6, RBM4B, IL11RA, SIRT3, GATD3, KRT19, MFSD1, GCA, TRMT10C, CARS1, SLC9D1,
SLC18B1, TBK1, CA9, SEMA4D, MPZL3, TM2D2, TM4SF4, PLCB1, H4C3, IL32, LOC730101, NAGLU, LRRC42, VRK2, MBD4, SLC66A1LP, ARRB2, G3BP2, B3GNT1, SLC12A7, GSPT2, ZNF559, NSG2, TMEM9B, GSN,
CYB5B, SYAP1, GTSE1, HTATIP2, ATF7IP2, MYB, RFC2, SLC16A3, BET1, LIPC, CNPPD1, DET1, SENP6, DBR1, GGCX, PPL, PISD, LGALS9, RHNO1, IMPA2, HDAC11, TALDO1, AOPEP, ANKRD11, ICAM1,
NCF2, MAST3, AGPAT3, RNF157, KMT5B, PON3, RAP1B, CCDC85B, LRCH3, SEC22C, NUP160, SAT1, CITED2, RASSF7, ABHD3, NUMA1, SACS, TIMMDC1, PARP12, PTDSS2, LOX, ADGRG1, RCC2, ATF2, ZNF670,
TRIM47, ALAD, PBX2, PCMTD1, HYI, ATP2A2, TSC22D1, TESC, BAAT, UBE2D1, HOOK2, F2, MYO6, TRIT1, PSMB3, SMIM14, RB1CC1, SLC7A10, CDR2, FBXW4, CRIPT, WDR41, HUWE1, PANK1, SEC61B
